# Trimetrexate_NCI-H1573

Organism: Homo sapiens
Source: Harmonizome dataset Tahoe Therapeutics Tahoe 100M Perturbation Atlas
Set type: drug perturbation
Association: gene-drug perturbation associations by differential expression of gene following drug perturbation
Measurement: gene expression by RNA-seq

Trimetrexate perturbation in NCI-H1573 cell line (Tahoe Therapeutics)

Increased expression (100):
- TXNRD1 (thioredoxin reductase 1)
- MYOF (myoferlin)
- GRAMD1B (GRAM domain containing 1B)
- TOP1 (DNA topoisomerase I)
- RUNX1 (RUNX family transcription factor 1)
- GCLC (glutamate-cysteine ligase catalytic subunit)
- FAM13A (family with sequence similarity 13 member A)
- LRBA (LPS responsive beige-like anchor protein)
- VMP1 (vacuole membrane protein 1)
- HSP90AA1 (heat shock protein 90 alpha family class A member 1)
- SPAG9 (sperm associated antigen 9)
- YWHAZ (tyrosine 3-monooxygenase/tryptophan 5-monooxygenase activation protein zeta)
- MT2A (metallothionein 2A)
- ZNF638 (zinc finger protein 638)
- HSP90AB1 (heat shock protein 90 alpha family class B member 1)
- SIK3 (SIK family kinase 3)
- PM20D1 (peptidase M20 domain containing 1)
- SEMA3C (semaphorin 3C)
- ASH1L (ASH1 like histone lysine methyltransferase)
- TSC22D2 (TSC22 domain family member 2)
- GPHN (gephyrin)
- NR3C1 (nuclear receptor subfamily 3 group C member 1)
- ELL2 (elongation factor for RNA polymerase II 2)
- DOCK5 (dedicator of cytokinesis 5)
- RPS6 (ribosomal protein S6)
- GSK3B (glycogen synthase kinase 3 beta)
- PPFIA1 (PPFI scaffold protein A1)
- USP34 (ubiquitin specific peptidase 34)
- AKAP9 (A-kinase anchoring protein 9)
- AKAP13 (A-kinase anchoring protein 13)
- CXCL8 (C-X-C motif chemokine ligand 8)
- DTNA (dystrobrevin alpha)
- ITGA2 (integrin subunit alpha 2)
- KCNMA1 (potassium calcium-activated channel subfamily M alpha 1)
- DYNC1H1 (dynein cytoplasmic 1 heavy chain 1)
- STRN3 (striatin 3)
- BNIP3L (BCL2 interacting protein 3 like)
- APLP2 (amyloid beta precursor like protein 2)
- MAP3K20 (mitogen-activated protein kinase kinase kinase 20)
- ANKRD11 (ankyrin repeat domain 11)
- JMJD1C (jumonji domain containing 1C)
- CSNK1A1 (casein kinase 1 alpha 1)
- TBC1D22A (TBC1 domain family member 22A)
- SMYD3 (SET and MYND domain containing 3)
- SMAD3 (SMAD family member 3)
- HERC4 (HECT and RLD domain containing E3 ubiquitin protein ligase 4)
- SON (SON DNA and RNA binding protein)
- ITPR2 (inositol 1,4,5-trisphosphate receptor type 2)
- IMMP2L (inner mitochondrial membrane peptidase subunit 2)
- RALGAPA1 (Ral GTPase activating protein catalytic subunit alpha 1)
- AKAP12 (A-kinase anchoring protein 12)
- HNRNPU (heterogeneous nuclear ribonucleoprotein U)
- OGA (O-GlcNAcase)
- TES (testin LIM domain protein)
- PDE4D (phosphodiesterase 4D)
- SAMD4A (sterile alpha motif domain containing 4A)
- SNX9 (sorting nexin 9)
- GOLGB1 (golgin B1)
- LUC7L3 (LUC7 like 3 pre-mRNA splicing factor)
- RIMS2 (regulating synaptic membrane exocytosis 2)
- EXOC6B (exocyst complex component 6B)
- KTN1 (kinectin 1)
- ZC3H12B (zinc finger CCCH-type containing 12B)
- RBM25 (RNA binding motif protein 25)
- DSCAM (DS cell adhesion molecule)
- SYAP1 (synapse associated protein 1)
- PRELID2 (PRELI domain containing 2)
- HSPD1 (heat shock protein family D (Hsp60) member 1)
- TTC3 (tetratricopeptide repeat domain 3)
- P4HA1 (prolyl 4-hydroxylase subunit alpha 1)
- PCBP2 (poly(rC) binding protein 2)
- ARID4B (AT-rich interaction domain 4B)
- KMT2E (lysine methyltransferase 2E (inactive))
- ETS1 (ETS proto-oncogene 1, transcription factor)
- CARD16 (caspase recruitment domain family member 16)
- ITCH (itchy E3 ubiquitin protein ligase)
- LANCL2 (LanC like glutathione S-transferase 2)
- NIPBL (NIPBL cohesin loading factor)
- NEDD4L (NEDD4 like E3 ubiquitin protein ligase)
- ZNF292 (zinc finger protein 292)
- WWOX (WW domain containing oxidoreductase)
- CUL4A (cullin 4A)
- GOLGA4 (golgin A4)
- ZFR (zinc finger RNA binding protein)
- RABGEF1 (RAB guanine nucleotide exchange factor 1)
- PSME4 (proteasome activator subunit 4)
- EXT1 (exostosin glycosyltransferase 1)
- THOC2 (THO complex subunit 2)
- BDP1 (BDP1 general transcription factor IIIB subunit)
- PTEN (phosphatase and tensin homolog)
- PTK2 (protein tyrosine kinase 2)
- BPTF (bromodomain PHD finger transcription factor)
- RALGAPA2 (Ral GTPase activating protein catalytic subunit alpha 2)
- SLK (STE20 like kinase)
- RNF149 (ring finger protein 149)
- SMURF2 (SMAD specific E3 ubiquitin protein ligase 2)
- NBAS (NBAS subunit of NRZ tethering complex)
- USP47 (ubiquitin specific peptidase 47)
- ABL2 (ABL proto-oncogene 2, non-receptor tyrosine kinase)
- DYNC2I1 (dynein 2 intermediate chain 1)

Decreased expression (100):
- EGFR (epidermal growth factor receptor)
- ERO1A (endoplasmic reticulum oxidoreductase 1 alpha)
- LAMC2 (laminin subunit gamma 2)
- ASPH (aspartate beta-hydroxylase)
- LRP1B (LDL receptor related protein 1B)
- SOD2 (superoxide dismutase 2)
- PTGS2 (prostaglandin-endoperoxide synthase 2)
- PTPRM (protein tyrosine phosphatase receptor type M)
- AHNAK (AHNAK nucleoprotein)
- GAPDH (glyceraldehyde-3-phosphate dehydrogenase)
- NDRG1 (N-myc downstream regulated 1)
- ATP1B1 (ATPase Na+/K+ transporting subunit beta 1)
- EFNA5 (ephrin A5)
- TMSB10 (thymosin beta 10)
- AKR1C1 (aldo-keto reductase family 1 member C1)
- STAT1 (signal transducer and activator of transcription 1)
- ACTG1 (actin gamma 1)
- HLA-B (major histocompatibility complex, class I, B)
- IFI6 (interferon alpha inducible protein 6)
- TPT1 (tumor protein, translationally-controlled 1)
- GM2A (ganglioside GM2 activator)
- CEACAM5 (CEA cell adhesion molecule 5)
- RNF213 (ring finger protein 213)
- CAV1 (caveolin 1)
- SEMA4B (semaphorin 4B)
- INTS6 (integrator complex subunit 6)
- ANXA2 (annexin A2)
- TNS3 (tensin 3)
- EGR1 (early growth response 1)
- SP100 (SP100 nuclear body protein)
- LDHA (lactate dehydrogenase A)
- ANKRD10 (ankyrin repeat domain 10)
- SCD (stearoyl-CoA desaturase)
- PLEC (plectin)
- LOC112694756 (uncharaterized LOC112694756)
- TRIM56 (tripartite motif containing 56)
- PARP14 (poly(ADP-ribose) polymerase family member 14)
- FRY (FRY microtubule binding protein)
- S100A10 (S100 calcium binding protein A10)
- NABP1 (nucleic acid binding protein 1)
- ZMYND8 (zinc finger MYND-type containing 8)
- HDLBP (high density lipoprotein binding protein)
- CATSPERB (catsper channel auxiliary subunit beta)
- MYL12A (myosin light chain 12A)
- NCOA7 (nuclear receptor coactivator 7)
- TRIP12 (thyroid hormone receptor interactor 12)
- NCOA3 (nuclear receptor coactivator 3)
- RIGI (RNA sensor RIG-I)
- MX1 (MX dynamin like GTPase 1)
- SDC4 (syndecan 4)
- GNB1 (G protein subunit beta 1)
- TMTC2 (transmembrane O-mannosyltransferase targeting cadherins 2)
- CP (ceruloplasmin)
- NSUN6 (NOP2/Sun RNA methyltransferase 6)
- PDLIM5 (PDZ and LIM domain 5)
- BRIP1 (BRCA1 interacting DNA helicase 1)
- AGAP1 (ArfGAP with GTPase domain, ankyrin repeat and PH domain 1)
- STC1 (stanniocalcin 1)
- OAS3 (2'-5'-oligoadenylate synthetase 3)
- IFI44L (interferon induced protein 44 like)
- NRIP1 (nuclear receptor interacting protein 1)
- KRT18 (keratin 18)
- KRT8 (keratin 8)
- AHNAK2 (AHNAK nucleoprotein 2)
- LIMCH1 (LIM and calponin homology domains 1)
- KRT86 (keratin 86)
- SHANK2 (SH3 and multiple ankyrin repeat domains 2)
- CSGALNACT1 (chondroitin sulfate N-acetylgalactosaminyltransferase 1)
- LAMB3 (laminin subunit beta 3)
- PTPRN2 (protein tyrosine phosphatase receptor type N2)
- KRT7 (keratin 7)
- BIRC3 (baculoviral IAP repeat containing 3)
- GNAS (GNAS complex locus)
- AGR2 (anterior gradient 2, protein disulphide isomerase family member)
- ARF1 (ARF GTPase 1)
- PRG2 (proteoglycan 2, pro eosinophil major basic protein)
- PGK1 (phosphoglycerate kinase 1)
- CCND1 (cyclin D1)
- KLF5 (KLF transcription factor 5)
- S100A6 (S100 calcium binding protein A6)
- UBC (ubiquitin C)
- SPTSSA (serine palmitoyltransferase small subunit A)
- IRF1 (interferon regulatory factor 1)
- LPP (LIM domain containing preferred translocation partner in lipoma)
- ADAR (adenosine deaminase RNA specific)
- PLSCR1 (phospholipid scramblase 1)
- H1-0 (H1.0 linker histone)
- HSPA5 (heat shock protein family A (Hsp70) member 5)
- ARCN1 (archain 1 coat protein complex I subunit delta)
- RPS24 (ribosomal protein S24)
- CDR2 (cerebellar degeneration related protein 2)
- GNPDA1 (glucosamine-6-phosphate deaminase 1)
- ATG7 (autophagy related 7)
- OAS2 (2'-5'-oligoadenylate synthetase 2)
- SLC16A3 (solute carrier family 16 member 3)
- MAML2 (mastermind like transcriptional coactivator 2)
- B2M (beta-2-microglobulin)
- EIF2AK2 (eukaryotic translation initiation factor 2 alpha kinase 2)
- CAPZA2 (capping actin protein of muscle Z-line subunit alpha 2)
- DTX3L (deltex E3 ubiquitin ligase 3L)
